# Chemical Senescence Cortical Neurons GSE141028 1

Organism: Homo sapiens
Source: Enrichr library RNAseq Automatic GEO Signatures Human
Set type: genes differentially expressed between conditions of a GEO RNA-seq study

Up-regulated or higher (250):
CDH9, CACNA1E, FGF13, DNER, NCAM2, ESRRG, PCDH11X, SNCA, SLC35F1, MEF2C, PKIB, ZNF385D, SYNE1, LSAMP, SAMD5, CDH8, KCNA1, PCDH9, RFK, XPR1, PLPPR4, B3GLCT, PLPPR5, LRRN3, PPFIA2,
GABRB3, PFKFB2, ETNK1, GABRA4, BRINP3, RADX, MAN1A1, RELN, GNRH1, CNTNAP4, ROBO2, PCDH20, MGAT4C, HDAC9, TAFA2, LMO3, CRYBG3, CYP51A1, TMEM35A, NRP2, TIMP2, KCNK9, SYNPR, SPON1, VAT1L,
LRP1B, CDH13, SYT13, ATP2B2, TRPM3, UNC5D, GABRA3, SLITRK6, AMIGO2, VCAN, KCNK10, SCG5, SCG2, LANCL3, SYT6, RALYL, GPR26, DPP10, ABLIM1, BRINP1, EFNA5, NEGR1, C11orf87, EPHA3, PPP1R1A,
LIMCH1, NTRK2, BRINP2, SCOC, COL19A1, IL6ST, WSCD2, GRM5, ADCY2, CA10, TRPC4, PEG10, FGF14, CADM2, NPY1R, RORB, GALC, CNTN4, SIAH3, KIRREL3, A2M, GRIA1, LDB2, SEMA5A, BTBD3,
SLC6A1, NREP, SYT16, HMGCS1, RAB3C, SCGN, ATP1B1, PKIA, CH507-9B2.4, PTPRK, DOK6, ERBB4, SEMA3D, PGRMC1, HTR2C, KCTD16, KCNA4, VSNL1, DCX, PPP1R17, NEFL, EPHA7, FLRT2, SLC1A2, PDE1A,
CADM1, SOWAHA, GABRA1, GRIA2, GABRA5, PTN, RIPOR2, ILDR2, GFRA1, TRHDE, DGKI, TMEM196, SPOCK2, PDYN, NOVA1, SLC7A14, SEMA3C, CHL1, GABRG2, LGI2, GRIA4, GLRA3, FGF12, COL5A2, PALM2AKAP2,
GALNT13, ITFG1, LUZP2, TMEM132B, MACIR, APP, SPOCK3, DSCAM, PHF24, PPARGC1A, HS6ST2, ST18, NDFIP1, GTF2H5, GABRB2, KIDINS220, ATP1A1, C22orf42, MINAR1, PAK6, TMEM229B, GABRG1, RGS8, LRFN5, CACNA2D1,
FABP7, STAC, GPR12, CNTN1, GABRA2, ENOPH1, GNB4, RUFY3, ATP2B1, HS6ST3, CALB1, GNG2, KCNJ3, RASGRP3, EPHA5, GLS, WI2-1896O14.1, LRP2, PGAP1, CNR1, KITLG, KLHL13, SYT1, CDH7, MAP2,
SHTN1, OLFM1, CDH6, ST6GAL2, IGFBP5, FREM2, TNR, MAL2, CSPG5, PAM, CDK6, HSD17B12, PTER, RND3, B3GAT2, GPM6A, OPCML, FSTL5, GALNTL6, NRXN1, PTCHD1, PCSK1, GAS7, NTS, LHX8,
CSRNP3, TMSB4X, IL13RA2, COA7, ENC1, HDC, NRCAM, SLC6A17, PDZRN4, PTPRG, TAC1, NCALD, PRKAR2B, NDNF, ATP8A2, KCNQ3, PLXDC2, PIK3R1, GABRG3, PIK3R3, PRICKLE2, BCAT1, RASGRF1, NPNT, KCTD12

Down-regulated or lower (250):
SNN, TLE3, EEF1A1, MRTFA, RPL13, SCRIB, HSF1, H2BC6, H2BC21, RACK1, H4C14, H4C15, COL7A1, RPS19, RPS5, CHAC1, ZNF282, KDM4B, LMNA, NUBP2, RGPD5, GDAP1L1, H1-10, TET3, CARS1,
MPG, ULK1, H1-2, SHC2, PPDPF, ZNF213, RAI1, H2BC5, PSAT1, TNRC18, PPP6R1, TPPP, TMEM132A, H2AC13, ABHD17A, TPT1, MAST1, PABPC1, H1-4, MCRIP1, SESN2, CIC, JUN, RPS14, AP2A1,
SH3GL1, ZNF704, SCAND1, CPSF1, MAMDC4, MIF, CDKN1B, IRF2BP1, CLIP2, RAB40C, SKI, IRF2BPL, TCF3, RPS15, RAB11B, MLLT1, H3C15, ZNF503, FKBP8, RNF126, H2AC19, CLIP3, NCKAP5L, TRIM28, H3C1,
ATF3, RALGDS, AGRN, CACFD1, ARHGAP39, TMEM259, ASNS, GIGYF1, H3C6, PHRF1, H2AC6, RPS2, DCXR, HCN4, JPH3, H2BC19P, ZNF668, UBXN6, CYBC1, FBXL16, RPL28, KIF26A, NDUFA11, CBX4, PKD1P5,
RIMBP3C, PLXNB2, IGF1R, H2AC25, RPS9, PPP1R16A, MIB2, PTBP1, HSPA1B, EHD1, PRR12, RP1-34B20.21, CBX2, PKD1, RPLP1, LRRC4B, H1-0, MEX3B, FAAP100, RPUSD1, CALCOCO1, C19orf25, ZC3H3, MIEF2, ATG2A,
PFKL, FASN, HERPUD1, H2AC11, TTYH3, MAP1S, C12orf57, SLC7A5, ACTG1, INTS1, COPE, ABCA7, CTB-50L17.10, KMT2D, H2AC17, FLNA, TECR, H4C11, PCNX3, ZMIZ1, SRRM2, SF3A2, RBM10, EEF2, IFT140,
CAMSAP3, HIC2, SLC3A2, BCAR1, SLC25A6, SBK1, H4C3, H3C10, MVB12B, BRAT1, DVL1, SLC66A2, EEF1D, PRRC2A, RNH1, TLE1, H2BC18, DLX2, TSSC4, ZNF768, AHDC1, DVL3, LENG8, PALM, FAU,
PRKCSH, BRD1, SLC7A11, MPST, MBD3, FOXG1, BTBD2, FTL, RSRP1, RPS28, TEPSIN, SSBP4, RPS11, RPL18, RABAC1, PLCG2, H3C12, FBXW5, APC2, SIVA1, CREBBP, ZNF646, TUBB2B, CBX8, JUND,
LRRC14, H4C2, HGS, LLGL1, CIZ1, MTHFD2, KDM6B, VPS51, MOB2, RPLP0, H3C13, RPL8, POU3F2, YPEL3, RPL10, DDIT4, PLPPR3, RPL18A, RPLP2, ABHD8, EPN1, AUTS2, ARHGEF10L, HCFC1, PIGQ,
ABL1, PHGDH, SBF1, SPSB3, RPL13A, DAPK3, RPL36, H3C14, ADAMTS10, UQCC3, LMNB2, POLD1, SHMT2, TUBGCP6, GRN, WDR18, PLEC, BRD3OS, FBRS, H2AC12, ATP5PD, RFX1, SETD1B, LPCAT1, PLXNA3

Study: GSE141028
